Organism: Mus musculus
Source: Enrichr library SysMyo Muscle Gene Sets
Set type: genes differentially expressed in disease samples or models against controls
Resource: http://sys-myo.rhcloud.com/

Up-regulated or higher (238):
Acta1, Actc1, Acvr2a, Adgre1, Adprh, Adrb2, Ak1, Alas1, Amotl2, Anapc13, Anapc16, Ap4s1, Arfgap3, Arhgap39, Atp11a, Atp6ap1, Atp6v0b, Atp6v0d1, Atraid, BC004004, Bckdha, Bcl6, Bin1, Cavin2, Ccdc80,
Ccnd3, Ccndbp1, Ccng2, Cd164, Cd200, Cd46, Cd82, Cd99l2, Cdh13, Cep350, Cfl2, Chmp3, Chrng, Cnn3, Col3a1, Col6a1, Cope, Cpq, Creg1, Cst3, Cstpp1, Ctsa, Ctsd, Cyb5r3, Dcaf11,
Dcaf8, Ddt, Dipk2a, Dlg1, Dll1, Dnajb2, Dnajb9, Dock2, Dpm1, Dpp7, Dvl1, Dynlrb1, Emc2, Nbl1, Ergic3, Etfbkmt, Fars2, Fbxo8, Fkbp7, Flii, Fnta, Fos, Fto, Gabarap, Gas1,
Gem, Ggh, Glrb, Gm2a, Golga4, Grn, Gstm5, H19, H1f2, H2bc4, Ppox, Hexa, Hibadh, Hint2, Hnf4g, Hspa1a, Hspa1b, Idh1, Idua, Ifi27, Igf2, Igf2r, Igfbp3, Igfbp5, Ikbip,
Inca1, Islr, Itfg1, Itm2a, Itm2b, Itsn1, Jam3, Kifap3, Lamb2, Lamp1, Lamp2, Laptm4a, Large1, Lgmn, Lims1, LOC100861722, Lonp2, Loxl1, Lrpap1, Map1lc3a, Mapre3, MARC2, Marcks, Mast3, Matn2,
Mia3, Mmp15, Pfn2, Mras, Mthfr, Mtm1, Mtss2, Mvp, Mybph, Myh1, Myh4, Myl4, Mylpf, Napa, NAT6, Ndufs2, Ndufv3, Nid2, Nipsnap2, Nnt, Nucb1, Ogn, Ogt, Omd, Ormdl3,
Osbpl5, Otud7b, Pbsn, Pcolce, Pcyox1, Pgrmc2, Pitx2, Pld3, Plpp1, Pltp, Plxna2, Postn, Ppp3ca, Prkar1a, Ptgis, Pttg1ip, Pmp22, Rab11fip5, Rasl11b, Rev3l, Rex1bd, Rit1, Rnf103, Rnf13, Rnf166,
Rprm, Rrm2b, Rsrp1, Rtn2, Saraf, Saysd1, Scamp2, Scn1b, Scnm1, Sdc2, Sec62, Serf2, Serinc3, Sesn1, Sgca, Smpd1, Smpdl3a, Snrnp27, Snx13, Snx21, Spsb2, Sptan1, Ssbp2, Sspn, Stam,
Stard10, Sucla2, Susd6, Svil, Syf2, Tapbp, Tcf4, Tef, Tiparp, Tmbim1, Tmem123, Tmem59, Tnnc1, Tnnt1, Tnnt3, Tpp1, Tprg1l, Trafd1, Trappc2l, Trp53inp2, Tspan12, Tspan3, Tspan7, Tspyl4, Ube2a,
Ube2b, Ube2w, Ubxn6, Washc3, Wls, Yif1a, Zeb1, Zfp30, Zfp36l1, Zfp62, Zfr, Zkscan3, Znfx1

Set: MGS323 Murine prim myotube MyoD deficient 24h diff v 0h diff GSE10430
Study: GSE10430
